# CRCGN015_MCF10A.TP53.M_24H:B11

Organism: Homo sapiens
Source: Harmonizome dataset Carcinogenome Chemical Perturbation Carcinogenicity Signatures
Set type: small molecule perturbation
Association: gene-small molecule perturbation associations by differential expression of gene following small molecule perturbation
Measurement: gene expression by L1000 assay

sulfuric acid compound with 2-methyl-1,4-benzenediamine (1:1) 33.45 um perturbation at 24 h in MCF10A.TP53.M (Carcinogenome)

Increased expression (58):
- CNRIP1 (cannabinoid receptor interacting protein 1)
- SPAG4 (sperm associated antigen 4)
- TBX2 (T-box transcription factor 2)
- TXNRD1 (thioredoxin reductase 1)
- NOL3 (nucleolar protein 3)
- EPHB2 (EPH receptor B2)
- HMOX1 (heme oxygenase 1)
- TIPARP (TCDD inducible poly(ADP-ribose) polymerase)
- CASP10 (caspase 10)
- NECAB3 (N-terminal EF-hand calcium binding protein 3)
- COPG1 (coat protein complex I subunit gamma 1)
- MLLT11 (MLLT11 transcription factor 7 cofactor)
- P2RY6 (pyrimidinergic receptor P2Y6)
- CALCB (calcitonin related polypeptide beta)
- AUP1 (AUP1 lipid droplet regulating VLDL assembly factor)
- ZNF593 (zinc finger protein 593)
- CEACAM5 (CEA cell adhesion molecule 5)
- CEMIP2 (cell migration inducing hyaluronidase 2)
- TLCD3A (TLC domain containing 3A)
- ABCB9 (ATP binding cassette subfamily B member 9)
- BAZ2B (bromodomain adjacent to zinc finger domain 2B)
- CCNA1 (cyclin A1)
- ACBD3 (acyl-CoA binding domain containing 3)
- TBPL1 (TATA-box binding protein like 1)
- LAX1 (lymphocyte transmembrane adaptor 1)
- HKDC1 (hexokinase domain containing 1)
- TBXAS1 (thromboxane A synthase 1)
- ZNF706 (zinc finger protein 706)
- TIMM22 (translocase of inner mitochondrial membrane 22)
- CTSL (cathepsin L)
- GNA15 (G protein subunit alpha 15)
- CEACAM6 (CEA cell adhesion molecule 6)
- TDO2 (tryptophan 2,3-dioxygenase)
- FUT8 (fucosyltransferase 8)
- DNASE1L1 (deoxyribonuclease 1 like 1)
- NRIP3 (nuclear receptor interacting protein 3)
- BMPR1B (bone morphogenetic protein receptor type 1B)
- CYB5R1 (cytochrome b5 reductase 1)
- OSBPL3 (oxysterol binding protein like 3)
- PGGHG (protein-glucosylgalactosylhydroxylysine glucosidase)
- KCNA3 (potassium voltage-gated channel subfamily A member 3)
- SLC34A2 (solute carrier family 34 member 2)
- CALCA (calcitonin related polypeptide alpha)
- TEX10 (testis expressed 10)
- FUT3 (fucosyltransferase 3 (Lewis blood group))
- TENT5C (terminal nucleotidyltransferase 5C)
- ELL2 (elongation factor for RNA polymerase II 2)
- STUB1 (STIP1 homology and U-box containing protein 1)
- VPS37B (VPS37B subunit of ESCRT-I)
- GLRX (glutaredoxin)
- SLC35B1 (solute carrier family 35 member B1)
- MERTK (MER proto-oncogene, tyrosine kinase)
- P4HA2 (prolyl 4-hydroxylase subunit alpha 2)
- VILL (villin like)
- MVP (major vault protein)
- APOL6 (apolipoprotein L6)
- ZBP1 (Z-DNA binding protein 1)
- RXYLT1 (ribitol xylosyltransferase 1)

Decreased expression (56):
- KIF14 (kinesin family member 14)
- LDHD (lactate dehydrogenase D)
- THAP11 (THAP domain containing 11)
- ALDH7A1 (aldehyde dehydrogenase 7 family member A1)
- PCCB (propionyl-CoA carboxylase subunit beta)
- SNCA (synuclein alpha)
- PPP2R5E (protein phosphatase 2 regulatory subunit B'epsilon)
- GRWD1 (glutamate rich WD repeat containing 1)
- CNDP2 (carnosine dipeptidase 2)
- TNIP1 (TNFAIP3 interacting protein 1)
- ATF5 (activating transcription factor 5)
- NGRN (neugrin, neurite outgrowth associated)
- KRT14 (keratin 14)
- RPS5 (ribosomal protein S5)
- DNAJC15 (DnaJ heat shock protein family (Hsp40) member C15)
- TRIB3 (tribbles pseudokinase 3)
- VTI1B (vesicle transport through interaction with t-SNAREs 1B)
- KRT5 (keratin 5)
- CBX6 (chromobox 6)
- ASPM (assembly factor for spindle microtubules)
- DUS4L (dihydrouridine synthase 4 like)
- LSM8 (LSM8 homolog, U6 small nuclear RNA associated)
- KIF20A (kinesin family member 20A)
- PHC1 (polyhomeotic homolog 1)
- MAGEF1 (MAGE family member F1)
- ATP11B (ATPase phospholipid transporting 11B (putative))
- GCC1 (GRIP and coiled-coil domain containing 1)
- IGSF3 (immunoglobulin superfamily member 3)
- TMEM168 (transmembrane protein 168)
- STMN1 (stathmin 1)
- RARS1 (arginyl-tRNA synthetase 1)
- CCNB2 (cyclin B2)
- REPIN1 (replication initiator 1)
- PPP1R1A (protein phosphatase 1 regulatory inhibitor subunit 1A)
- HDAC3 (histone deacetylase 3)
- ALDH4A1 (aldehyde dehydrogenase 4 family member A1)
- HOXC10 (homeobox C10)
- PRKAR2B (protein kinase cAMP-dependent type II regulatory subunit beta)
- RAD51AP1 (RAD51 associated protein 1)
- YEATS4 (YEATS domain containing 4)
- CBLL1 (Cbl proto-oncogene like 1)
- TMEM132A (transmembrane protein 132A)
- PHB2 (prohibitin 2)
- LPCAT3 (lysophosphatidylcholine acyltransferase 3)
- HIVEP1 (HIVEP zinc finger 1)
- BCAP29 (B cell receptor associated protein 29)
- BNIP2 (BCL2 interacting protein 2)
- TTK (TTK protein kinase)
- RBM15B (RNA binding motif protein 15B)
- E2F8 (E2F transcription factor 8)
- DOCK4 (dedicator of cytokinesis 4)
- FAIM (Fas apoptotic inhibitory molecule)
- ADISSP (adipose secreted signaling protein)
- DNAJC2 (DnaJ heat shock protein family (Hsp40) member C2)
- ACAP2 (ArfGAP with coiled-coil, ankyrin repeat and PH domains 2)
- HOXC11 (homeobox C11)
